# CPC004 HCC515 24H-amlodipine besylate-10.0

Organism: Homo sapiens
Source: Enrichr library LINCS L1000 Chem Pert
Set type: genes differentially expressed after treatment with a drug or compound
Resource: https://clue.io/

Up-regulated or higher (108):
TMEM230, ARHGEF17, PNP, AP1S1, PRPF18, FBXO11, IGHM, COL6A3, OR10J1, TALDO1, MYCBP2, ELP4, CBLL1, ARHGAP28, HAUS5, ATN1, LY75, EI24, OAT, DCAF11, HTR5A, ITGA2, BCL7C, H2BC4, DIPK2B,
CPD, ITGA4, HUS1, BAZ2A, ITCH, ENPP1, GNG5, CDX1, ATXN2L, TXNRD1, CPSF4, HSPH1, MBNL1, NEMP1, CHRND, ACAA2, ALOX5AP, YME1L1, FOXM1, CD40, FBXO24, CA12, OTOF, NOTCH1, NFYA,
IFT122, CDK4, GNB5, ACOX1, CLASP2, TGFB3, CHUK, TBC1D1, ABL1, HYAL4, ING1, NAXD, DTL, ABI2, KAZN, MARS1, NSDHL, MSX1, GGCX, PPP2R5D, CCDC30, CCKAR, DBI, INTS9, MAPK1IP1L,
DDX4, ZWINT, CHRDL1, CRBN, CDK2AP1, KDM3A, TANC2, CDC14B, NCR1, STK10, LSM14A, HLA-DRA, ALMS1, GHR, BEX4, PLCE1, ORC1, CEP76, LOC100499177, APEH, ITGA8, LOC644450, ALDH1A3, ZWILCH, DMWD,
INF2, GMFB, HTR3A, ANXA2P1, CLCNKB, OGFRL1, FRS2, APMAP

Down-regulated or lower (111):
ACRV1, ADAMTS7, ADCK2, ADCY2, ADSS2, AMH, ANO1, ANO2, ANXA5, AP1M2, APAF1, ARF1, ARFRP1, ARHGAP15, ARHGEF40, ARMC8, ARSB, ASB1, ATP2A3, ATP5MJ, ATP6AP2, BABAM2, BACE1, BACH1, BAD,
BAHCC1, BCAT1, BFAR, BHMT2, BMP2K, C2CD2, CALU, CASP10, CBLB, CCDC33, CCDC40, CCNF, CCR2, CD47, CDKL5, CEP164, CETN3, CETP, CHRNG, CIAO3, CLDN9, COL4A6, COL5A1, COMT, CPNE6,
CRY2, CSN2, DAXX, DBN1, DCPS, DDX27, DDX60, DEGS1, DEPDC5, DKC1, DNAJC1, DNAJC4, DNPH1, DPY19L2P2, DUSP3, EGFR, EHBP1, ELMO1, EPB41L1, F7, FERMT2, FRAT2, GATA3, GFI1B, GK,
GMIP, GPATCH3, GPX7, GTPBP4, H2AC8, HADHA, HCN2, HROB, JMJD6, KNOP1, LAGE3, LSR, MAPKAPK5, MTNAP1, NENF, NIPSNAP1, OPLAH, PKLR, PLEKHH3, PLXNA1, PPP1R17, PSMA7, PSME2, PTPRC, PUM2,
RFNG, RPN1, RRN3, SATB1, SIKE1, SSTR3, STAT5B, TCERG1, TFDP1, TIMM17B, ZC2HC1C
